Gene list: N-phenylanthranilic acid-317
Species: Homo sapiens
Database: Harmonizome dataset CMAP Signatures of Differentially Expressed Genes for Small Molecules
Set type: small molecule perturbation
Association: gene-small molecule associations by differential expression of gene following small molecule perturbation
Measurement: gene expression by microarray

Increased expression (100):
A4GALT, ACACB, ADAM12, ALDH1L1, ALDH2, ALG12, ASCL3, CACNG2, CAMKV, CCL13, CCL25, CCNK, CDC25A, CDK10, CFTR, CHRD, CHRM4, CHRNA3, CLCN7, COL6A1, COL6A3, COX4I1, CRYAA, DAPK2, DDC,
DHRS9, EFR3B, ELK1, FERMT1, FGF2, FKBP10, FUT2, GAMT, GLG1, GNG13, H2AC4, H6PD, HCFC1R1, HERC5, HOXA10, HRH1, IFITM1, IL11, INE1, KLHL20, KPLCE, LRRN3, MAST3, MCHR1, MCOLN1,
MOCS1, MT4, MTARC1, NAB2, NCKAP1L, NFATC4, NMNAT2, NPTX1, NPY, NXF2, OPCML, OPRK1, OSBPL3, OVOL1, PAX2, PCYT1B, PDE4DIP, PIP5K1A, PLAAT2, PPFIBP1, PPP2R5C, PSMD11, RAP1GAP, RGP1, RUNX2,
SBNO1, SDHB, SLC13A3, SLC8A1, SMAD3, SOCS7, SPAM1, SPON1, SPRY4, SPTBN2, SPTLC2, TCF3, TNFRSF25, TNFSF13, TPMT, TRPM8, TTC38, TTLL3, TUBBP5, VIPR2, VPS13D, WIZ, ZNF419, ZNF460, ZNF79

Decreased expression (96):
- A4GNT (alpha-1,4-N-acetylglucosaminyltransferase)
- ACAD10 (acyl-CoA dehydrogenase family member 10)
- ACTN3 (actinin alpha 3)
- AMN (amnion associated transmembrane protein)
- AMPH (amphiphysin)
- APBB1 (amyloid beta precursor protein binding family B member 1)
- APOBEC2 (apolipoprotein B mRNA editing enzyme catalytic subunit 2)
- ARHGEF6 (Rac/Cdc42 guanine nucleotide exchange factor 6)
- BICDL1 (BICD family like cargo adaptor 1)
- CA11 (carbonic anhydrase 11 (inactive))
- CBX7 (chromobox 7)
- CCDC33 (coiled-coil domain containing 33)
- CCDC82 (coiled-coil domain containing 82)
- CD38 (CD38 molecule)
- CDK5RAP2 (CDK5 regulatory subunit associated protein 2)
- CLSTN2 (calsyntenin 2)
- CRYBG3 (crystallin beta-gamma domain containing 3)
- CRYGB (crystallin gamma B)
- CUBN (cubilin)
- CYP26A1 (cytochrome P450 family 26 subfamily A member 1)
- CYP2J2 (cytochrome P450 family 2 subfamily J member 2)
- CYSLTR2 (cysteinyl leukotriene receptor 2)
- DEFB1 (defensin beta 1)
- DYSF (dysferlin)
- EPX (eosinophil peroxidase)
- F3 (coagulation factor III, tissue factor)
- FOSL1 (FOS like 1, AP-1 transcription factor subunit)
- FXYD7 (FXYD domain containing ion transport regulator 7)
- GABRB1 (gamma-aminobutyric acid type A receptor subunit beta1)
- GABRB2 (gamma-aminobutyric acid type A receptor subunit beta2)
- GNA14 (G protein subunit alpha 14)
- GRIP2 (glutamate receptor interacting protein 2)
- GRM2 (glutamate metabotropic receptor 2)
- HAAO (3-hydroxyanthranilate 3,4-dioxygenase)
- HDC (histidine decarboxylase)
- HLA-J (major histocompatibility complex, class I, J (pseudogene))
- HOXA3 (homeobox A3)
- HRH2 (histamine receptor H2)
- IFIT2 (interferon induced protein with tetratricopeptide repeats 2)
- IKZF2 (IKAROS family zinc finger 2)
- IQGAP2 (IQ motif containing GTPase activating protein 2)
- ITK (IL2 inducible T cell kinase)
- KCNC1 (potassium voltage-gated channel subfamily C member 1)
- KIF18A (kinesin family member 18A)
- KIFAP3 (kinesin associated protein 3)
- KIR2DS1 (killer cell immunoglobulin like receptor, two Ig domains and short cytoplasmic tail 1)
- KRT75 (keratin 75)
- LINC00574 (long independently transcribed non-coding RNA 574)
- MACROH2A2 (macroH2A.2 histone)
- MC4R (melanocortin 4 receptor)
- MELTF (melanotransferrin)
- MLXIPL (MLX interacting protein like)
- MMP8 (matrix metallopeptidase 8)
- MTMR10 (myotubularin related protein 10)
- MYO1F (myosin IF)
- MYOC (myocilin)
- NOTCH4 (notch receptor 4)
- NXPH4 (neurexophilin 4)
- OLFML2A (olfactomedin like 2A)
- OPRPN (opiorphin prepropeptide)
- PDZD8 (PDZ domain containing 8)
- PIK3C2B (phosphatidylinositol-4-phosphate 3-kinase catalytic subunit type 2 beta)
- PLA2G2A (phospholipase A2 group IIA)
- PPP2R2D (protein phosphatase 2 regulatory subunit Bdelta)
- PRG3 (proteoglycan 3, pro eosinophil major basic protein 2)
- PRKACG (protein kinase cAMP-activated catalytic subunit gamma)
- PRSS2 (serine protease 2)
- PSTPIP1 (proline-serine-threonine phosphatase interacting protein 1)
- PTPN7 (protein tyrosine phosphatase non-receptor type 7)
- RAB3A (RAB3A, member RAS oncogene family)
- RAC3 (Rac family small GTPase 3)
- RCVRN (recoverin)
- RECQL4 (RecQ like helicase 4)
- RNF39 (ring finger protein 39)
- SAG (S-antigen visual arrestin)
- SH3TC2 (SH3 domain and tetratricopeptide repeats 2)
- SIT1 (signaling threshold regulating transmembrane adaptor 1)
- SLC38A3 (solute carrier family 38 member 3)
- SLC39A2 (solute carrier family 39 member 2)
- SLC4A1 (solute carrier family 4 member 1 (Diego blood group))
- SLC9A5 (solute carrier family 9 member A5)
- SLURP1 (secreted LY6/PLAUR domain containing 1)
- TANC2 (tetratricopeptide repeat, ankyrin repeat and coiled-coil containing 2)
- TBR1 (T-box brain transcription factor 1)
- TBXT (T-box transcription factor T)
- TMEM143 (transmembrane protein 143)
- TMPRSS6 (transmembrane serine protease 6)
- TNFRSF14 (TNF receptor superfamily member 14)
- TRPC2 (transient receptor potential cation channel subfamily C member 2 (pseudogene))
- UNC93B1 (unc-93B1 regulator of TLR signaling)
- VPS39 (VPS39 subunit of HOPS complex)
- WDR91 (WD repeat domain 91)
- ZNF134 (zinc finger protein 134)
- ZNF654 (zinc finger protein 654)
- ZNF695 (zinc finger protein 695)
- ZNHIT2 (zinc finger HIT-type containing 2)
